# Met KO mouse GSE38342 sample 1500

Organism: Mus musculus
Source: Enrichr library Gene Perturbations from GEO
Set type: genes differentially expressed after knockdown, knockout, mutation or overexpression of the named gene
Resource: http://www.ncbi.nlm.nih.gov/geo/

Up-regulated or higher (272):
1600012P17Rik, 1600025M17Rik, 3830612M24, Ada, Adgrf5, Afp, Ahsp, Akr1a1, Alas2, Anxa2, Aoc1l2, Aplnr, Apoa1, Apoa2, Apold1, Aprt, B2m, B4galt1, Bag1, Bglap2, Bnip3, Bnip3l, Ca2, Calu, Capn2,
Cav1, Cd24a, Cd81, Cd93, Ceacam11, Ceacam12, Ceacam13, Ceacam14, Ceacam9, Cited1, Cited2, Ckap4, Clec1b, Cmas, Cndp2, Cnn2, Col1a1, Col1a2, Col3a1, Col4a1, Col4a2, Coq8a, Creg1, Csf1r, Cst3,
Cstb, Ctla2a, Ctla2b, Cts3, Ctsd, Ctse, Ctsj, Ctsl, Ctsm, Ctsq, Ctsr, Cxcl2, Cyb5a, Cyp17a1, Dad1, Dbi, Dlg3, Dlk1, Dnajb9, Dusp1, Ecscr, Efhd2, Egr1, Eif1b, Epas1,
Ermap, Erp44, Ets2, F2r, Fbln7, Fech, Fhl1, Fkbp9, Flna, Flt1, Fn1, Fos, Foxo4, Fth1, Ftl1, Fxyd5, Ghrh, Gja1, Glul, Gm12481, Gm16374, GM3601, Gm5526, GM6453, Gnb4,
Gns, Golm1, Gpat3, Gpx1, Gpx3, Grina, Gstp1, Gzmf, Gzmg, H2bc13, H2bc4, Hba-a2, Hba-x, Hbb-b1, Hbb-bh1, Hexa, Hmbs, Hsd17b2, Hsp90b1, Hspa5, Ifitm3, Igf2, Igfbp7, Il2rg, Isg20,
Itgb3, Itm2b, Itpripl2, Jdp2, Jun, Jund, Kel, Krt8, Krtcap2, Lama1, Lamb1, Laptm4b, Lgals3, Lgals9, Lilrb4a, LOC100504128, Maged2, Man1c1, Manf, Mcfd2, Meg3, Mest, Mitf, Mrc1, Mt1,
Mt2, Myl6, Ndfip1, Ndn, Ndufa2, Ndufv3, Nfkbia, Nrep, Nudt4, Oaz2, P4hb, Pabpc1, Pappa2, Pdia3, Pdia5, Pdk4, Pdpn, Pf4, Phldb2, Pigq, Pink1, Pla2g4f, Plac8, Pltp, Ppib,
Ppic, Prdx2, Prdx4, Preb, Prickle1, Prl2a1, Prl2b1, Prl2c2, Prl3b1, Prl4a1, Prl6a1, Prl7a2, Prl7b1, Prl7d1, Prl8a6, Prl8a8, Prl8a9, Procr, Pros1, Psg-ps1, Psg16, Psg17, Psg18, Psg19, Psg21,
Psg23, Psg28, Pmp22, Rab15, Ralb, Ramp2, Rarres2, Rbp1, Rec114, Rnase2a, Rnaset2a, Rnf128, Rplp0, Rpn1, Rpn2, Rsad2, S100a11, S100a6, S100a8, S100a9, Saraf, Sbsn, Sct, Sec61g, Selenop,
Selenos, Selenow, Serpinb6b, Serpinb9g, Serpinb9h, Serpinh1, Sgk1, Sh3bgrl3, Slc25a37, Slc44a2, Slc4a1, Slfn4, Snx17, Socs3, Sparc, Srgn, Ssr2, Ssr3, Stab1, Sumo1, Tal1, Tek, Tent5a, Tent5c, Tfpi,
Thbd, Tmbim6, Tmcc2, Tmed10, Tmed9, Tmsb10, Tmsb4x, Tnfrsf9, Lcp1, Tpbpa, Tpbpb, Tpm4, Trf, Ttr, Tuba1a, Tubb1, Ubc, Urod, Vim, Vstm4, Ypel2, Ypel4

Down-regulated or lower (328):
Vdac2, Osbpl11, Hnrnph1, Cdca8, Gm19579, Pdcd4, Ndufb7, Ddx21, Rpl18, Rpl37a, Tma7, Supt16, Hnrnpk, Atp5mj, Hnrnpa3, Sin3b, Cox5a, Rps14, Haus6, Cox6b1, Psmb3, Hadh, Hmgb2, Impdh2, GM9817,
Rpl10a, Fen1, Chchd10, Drosha, Rpl14-ps1, Rpl9, Vasp, Ddx39a, Rpl7, Rpl4, Snrpg, Senp3, Akap8, Eif3g, Dnaja1, Nutf2, Kpnb1, Gm12508, Trim6, Rps21, Ptges3, Mrps18b, Srpk1, Rpl19, GM20253,
Tomm22, Apex1, Hdgf, Rps24, Erh, Rrn3, Basp1, Perp, Rps10, Birc5, Phlda2, Atp5mk, Rbm14, Gm2897, Lgals1, LOC100045866, Hspe1, Srsf1, Dek, Atp5me, Ppid, Krt19, Slc16a1, Ptma, Phb2,
Hsph1, Timm23, Rpl34, Eif2s3x, Tyms, Kif26a, Mtm1, Magoh, Anp32b, Stmn1, Naca, Pfdn6, Shisa4, Ybx3, Btf3, Idh3g, Gm10709, GM19586, Uqcrc2, Gm5805, Gm12191, Xpo1, Rpl36, Rps6-ps4, Slc2a1,
Gjb2, Kdg4, Tcf20, Rps26, Morf4l2, Rps23, Atp5po, Lgalsl, E2f3, Rpl22, Gm3373, Mrpl16, Rpl11, LOC100048552, AU018091, Dctpp1, Gm10335, Set, Hsp90aa1, Ccne1, Tle3, Auts2, Peg10, Nudcd2, Tfap2c,
Rps13, Fh1, Noa1, Rlim, Phf13, Rps3a1, Rhox5, Rps25, Gar1, Ran, Snhg1, Mcm7, Mrfap1, Rbbp7, Snrpd2, Chordc1, Sall4, Slc25a5, Prelid3b, Rfc4, Calm1, Ldoc1, Slc9a6, Asf1b, Gm10268,
Cox6c, Dcaf13, Fkbp3, Rpl35a, Ywhae, Gjb3, Rpl32, Prdx1, C1qbp, Tdg, Lpl, Mak16, Ctps1, Pawr, Cct6a, Bex1, Zranb2, Rpl35, Eif3i, Rps18-ps6, Drg1, Prr13, Mdh2, Insig1, Gm13363,
Gm11847, Uhrf1, Tceanc, Rsl24d1, Ss18l2, Rnf44, Tex30, Gnl2, Hars1, Cox5b, Hacd3, Ndufs7, Fbl, Tfrc, Fem1b, Cd164, Cip2a, Tsr1, 2410006H16Rik, Tex19.1, Atp5pb, Rhox6, Plac1, Nup85, BC055324,
Atp5mc3, Rps11, Sephs2, Eef1d, Rpl14, Cyc1, Rhox4e, Cacybp, Naa50, Nucleolin, Rpl7a, Selenoh, Prim1, Olr1, Ddx3x, Dnmt1, Gm2223, Upf1, Tuba1b, LOC100044627, Cks2, Tcp1, Cdh1, Hspb1, Rps27l,
Hspd1, Tgm2, Rps12-ps24, Dynlt1a, Atp5f1a, Erdr1x, Rps8, Ccna2, Rpl23a, Cct2, Rpl26, Eef1a1, Hsp90ab1, Reep6, Rpl27, Wsb1, Tent4b, Lyrm4, Uchl3, Cdkn1c, Eno1b, Wdr3, GM19420, Gltp, Rap2c,
Pcna, Dis3, Washc5, Psat1, Gm6788, Nop56, Pcbp1, Msh6, AU015836, Mat2a, Lmnb1, Ugdh, Naf1, Etfa, Rhox9, Cycs, Rpl36a, Tubb2b, Cul4b, Mrpl41, Luc7l3, Rrm2, Tfdp1, Ncapg, Hnrnpu,
Esrp1, Rpl37rt, Rps7, Rpl6, Qrich1, Tbca, Larp4, Gata2, Abce1, Ippk, Hat1, Dlx3, Rps5, Gm10269, Gnl3, Lrrc40, 1110038B12Rik, Rplp2, Rpl28, Snu13, Xlr4c, Rnf111, Slbp, Npm1, Pttg1,
Cox4i1, Zbtb10, Nop10, LOC100503055, Eif5a, Twnk, Cmpk1, Apoo, Rps9, Psma7, Cep170b, Nap1l1, Eif1a, Gm10221, Rpl8, Uba52, Rpl3, Mcm4, Snrpe, Cox7a2, Sod2, Rps12, Cs, Rps19, Eef1b2,
Pkp4, Rps28, Ubald2

Study: GSE38342
